Organism: Homo sapiens
Source: Harmonizome dataset NIBR DRUG-seq U2OS MoA Box Gene Expression Profiles
Set type: drug perturbation
Association: gene-drug perturbation associations by differential expression of gene following drug perturbation
Measurement: gene expression by RNA-seq

Increased expression (2):
- NONO (non-POU domain containing octamer binding)
- NT5DC2 (5'-nucleotidase domain containing 2)

Decreased expression (1):
LBR

Set: BC-28-NG89_1uM
Dose=1uM, Insulin Sensitizers;PPARalpha Agonists;PPARgamma Agonists (Novartis)
